Gene set: ARPC1A
Organism: Homo sapiens
Source: Harmonizome dataset CM4AI KOLF21J CRISPRi Gene Perturbation Atlas
Set type: gene perturbation
Association: gene-gene perturbation associations by differential expression of gene A following perturbation of gene B
Measurement: gene expression by RNA-seq
actin related protein 2/3 complex, subunit 1A, 41kDa. This gene encodes one of seven subunits of the human Arp2/3 protein complex. This subunit is a member of the SOP2 family of proteins and is most similar to the protein encoded by gene ARPC1B. The similarity between these two proteins suggests that they both may function as p41 subunit of the human Arp2/3 complex that has been implicated in the control of actin polymerization in cells. It is possible that the p41 subunit is involved in assembling and maintaining the structure of the Arp2/3 complex. Multiple versions of the p41 subunit may adapt the functions of the complex to different cell types or developmental stages. Alternatively spliced transcript variants encoding different isoforms have been found for this gene. [provided by RefSeq, Jul 2010] (NCBI Entrez Gene Database, 10552)

Increased expression (215):
GOLGA8N, LRRC61, LRRIQ4, ADH1A, CSMD3, OLIG3, LPAR5, AGAP2, LILRB3, WNT11, GBA3, ERMN, PRR18, ULBP1, CFAP47, CYP26A1, NLRP1, CHRNG, MAMDC4, TMEM151A, SERTM1, ERVW-1, RNF39, SOX14, SSTR1,
CXorf65, NXPH3, RRAD, ZNF662, ERAP2, SIRPB1, RIMBP3C, SSTR5, C5orf47, CD226, BTBD16, KRTAP5-7, GATA5, ACY3, SP6, OXT, KRT72, CRX, ABCG5, TRPV5, PECAM1, GIMAP4, TAL2, C19orf67, GALNT5,
PPBP, REELD1, PNLIPRP2, BNC1, ABCC12, PROX2, SMPX, MYEOV, C15orf62, GATA3, AANAT, LTB4R2, SFTPA2, C1orf232, CIMAP1B, GSG1L2, CFAP107, H2BW1, SHLD1, G6PC1, STING1, ZAR1L, STARD6, MAGEB1, SPMAP2L,
ATP13A5, SLC22A16, PLVAP, LILRA4, SPOCK2, PPP3R2, IRF5, IRF4, TNFRSF19, BLNK, CDKN2A, INSRR, MIP, NHLRC4, C10orf67, MEOX1, DSG1, IZUMO3, IL19, NOG, TPPP3, EBF2, PCDHGB1, IFT43, TSPYL6,
SMIM22, SYNGR4, DLX2, ZIM2, CA5A, IDI2, ZMYND15, PDCD1, PRSS54, OTC, RGS11, RNF225, PCDHGA2, ANKRD20A1, FBXO40, KLK6, PCDHGA7, TAF7L, HKDC1, CHRNA6, C11orf16, UTS2B, CYP1A1, ADAMDEC1, IL9R,
GPR12, BCL2L15, NNMT, CLCNKA, CNGB1, CCDC166, GOLGA8J, MMP12, TGM2, SLX1A, XCR1, C22orf31, FKBP1C, ANXA8, CPT2, LRRC38, MYOZ2, MYH7B, TMPRSS13, NKX6-2, C1orf105, POU4F1, RIN1, KCNA5, GH1,
AQP1, OR56B1, CHD1L, TMT1B, NAT16, CHI3L2, TDRKH, NCAPD2, CNRIP1, TAOK1, KCNH8, EMC1, PAXIP1, CDS1, C19orf84, ARSA, CCDC17, FRAT2, BPTF, SKAP1, ZNF658, GPR137B, WLS, PRRG3, EXOC1,
ZSWIM9, IGSF9, PARP16, TM6SF2, ESCO1, WDR37, SLC25A29, NAALADL1, MMUT, RAB11FIP3, FRS2, PTPRG, SCN5A, RPUSD1, LAP3, MPZL1, CRK, OXCT2, OPN1SW, TTBK1, MAML3, ERICH1, POLR3C, UBE2R2, NUBPL,
BOC, FOCAD, ALKBH5, SCUBE2, LRP6, CCDC85A, MZT2A, ATP6V1G1, VWA5A, ABCA5, AEBP2, TCF12, TPR, C2orf76, UGT3A2

Decreased expression (132):
NBPF10, NFIX, DDX39B, IRGM, SPAG4, CFAP299, SCN9A, HMGN2, PDLIM5, LKAAEAR1, NR4A3, TMEM215, PTK6, CCR3, GPR85, WNT16, SLC3A2, NPIPA7, KCNE2, SLC46A3, HGD, HES3, KIT, NME5, OR2AG2,
AGT, IFIT2, DRP2, C2orf80, NLRP10, OR2A1, DPRX, DRD2, CBLIF, CCN3, ZGLP1, YPEL4, SPHKAP, NBPF8, IP6K3, STRC, ART4, TEX53, LRTM1, ZFP30, HYAL3, ATP8B1, TBC1D10A, SH3BGR, CNPY3,
PHETA2, ERI2, COL16A1, DIABLO, ARPC1A, DDX54, MTLN, ANKRD7, DEF6, BCO2, COX6B2, PEX14, DZANK1, ZNF12, FBXO2, NPIPA2, PCMTD1, TIMCC, CCDC157, SP140, MCFD2, ZNF285, PROKR2, TNFSF9, SLC26A11,
ZNF804A, SSPN, C9orf78, ZNF200, GXYLT2, AGBL1, CMTM1, GRIN2C, CD52, LTB4R, OCM, ERFE, UPF3A, WSB2, C12orf60, NAA38, CFAP97, SH3BP5L, CREM, NME4, RUNDC3B, LYG2, OSGIN2, EFHD1, AGFG2,
TMEM214, SUN1, ANTXR1, TNFSF11, SEZ6L, GET4, C22orf15, CREG2, KLB, TSGA10IP, RGS7BP, CACNB3, ZNF385D, MAP3K21, RIOK3, CDC50B, LAMTOR2, AGPAT2, SSR1, RTF2, RPL36AL, NANS, MPP2, TMEM114, OAZ1,
PORCN, THNSL2, CCDC86, MORN3, ASB8, FKBP3, NUMBL
